# RP11-458D21.1-ASO_G0233396_07-DEGs (part 1 of 2)

Organism: Homo sapiens
Source: Enrichr library FANTOM6 lncRNA KD DEGs
Set type: genes differentially expressed after knockdown, knockout, mutation or overexpression of the named gene
Resource: https://fantom.gsc.riken.jp/6/

Up-regulated or higher (2525):
SUSD2, STMN2, CCDC9B, TBC1D9, LINC00629, DNAJC4, ADPRH, RASD1, TXNRD2, SEPTIN5, SLC16A6, SARS1, ZNF883, SEC11C, NUDT16L2P, FAM131A, ZNF354A, SLC8B1, ANKRD13C-DT, COL7A1, KLF13, SLC68A1, HR, ADAP2, PDCD4,
BNIP3L, RAC2, COQ10A, LRRC73, BDKRB2, LINC00632, GRAMD4, HOXA11, ITM2B, STAT5A, VAMP5, GM2A, NUCB1, HSD17B2, POLD4, QSOX1, NICOL1, JAM3, PRELID3A, MIR1915HG, HIF3A, HDDC3, FHIP2B, ANKDD1A, PLPP7,
LRRN4CL, ANXA2R-AS1, RAB20, LONRF1, SQSTM1, SERPINI1, RASSF2, C1QTNF6, CTSO, ASTE1, CYTH3, MN1, CERCAM, CSRP1-AS1, SERPING1, FAM114A1, PTGIS, EGLN1, HCP5, TMEM50B, OAS2, THNSL1, APCDD1L-DT, CHST1, TLDC2,
HMGN5, LYPD3, FILIP1L, LAMP2, ZDHHC4, LDB3, SLFN5, ZMIZ1-AS1, CCN4, LINC02610, OCEL1, ZNF277, EMC10, UFL1, IFNAR2, MOSPD1, PLEKHG4, VAMP8, PLAC9, CC2D1A, MXRA8, KLHL21, DHRS4-AS1, ENDOD1, CHKB-CPT1B,
LINC01119, ENG, TTC13, LINC01305, IDUA, RSPO3, MGC16275, ACAN, RNASEL, MTHFR, ULBP1, TES, CCDC74A, PLBD1, IFIH1, LRP4, MXRA7, MEI1, KLF9, MEF2D, PLD2, CTCF-DT, OLFM1, SEMA6D, TNNT1,
PRRT1, FOXF2, CMTM3, PHLDA3, FBXL9P, MGAT5B, TRIM36, FBXL8, RASGRP2, CLIC3, NAPRT, ANK2, SLC30A4, TSPAN1, SDCBP2, ARHGEF37, KRT34, FAT1, PLXNC1, MAPK11, IGF2, STARD10, GASK1B, ZNF419, CPEB1,
RASSF4, EPS8L1, ALDH4A1, SLC2A8, CA11, ACADS, MDGA1, S1PR1, PLCD1, FTH1P2, STON1, ARMC9, BTBD19, USP2, COL6A1, PEAK3, CROCC, LIPT2-AS1, FABP3, DALRD3, GALM, HMSD, BEX4, DGAT1, ACSL3,
GRN, MLF1, PDE4B, TSPAN11, C6orf141, SAMD9L, KRABD5, ARHGAP20, HERPUD1, LOC105371824, CD40, TTC8, LOC100288175, UBXN8, RHOU, ACKR3, OGFRL1, AQP1, ZSWIM4, DECR2, FAM76A, RIPOR2, SLC16A13, GALNT15, IFI6,
MIR34AHG, ABCD1, PNMA8A, CST6, OBSCN, RHOQ, PODNL1, ITGA2, LXN, MUC1, SLC37A2, LMBRD1, BHLHE40-AS1, GCA, LOC102723834, UPK2, PLEKHG5, SHANK3, SATB1, DDRGK1, SPATA6, PDK2, MT1F, MT1M, DENND11,
MFSD6, TBC1D2, VMO1, CCN3, CTSF, SPTLC2, RNFT1, ISLR, RCN1, CACFD1, SLC27A6, SLC27A3, NINJ2-AS1, JTB, MX1, SOX13, RAMP2, NDN, ZFTA, THBS3, B4GALT1, LNCTAM34A, COMTD1, CADM4, GLUD2,
SOD3, CD27-AS1, STXBP1, SLC33A2, ALDH6A1, ANG, TCEAL7, DBP, SARAF, QPRT, ESM1, ELL3, PEX7, PLXNB1, AKAP9, BLOC1S3, ROBO3, MST1, PPOX, ABHD14A, LENG8-AS1, RHBDF1, ERMARD, TAF7L, PCDH9,
EPCAM-DT, PLAC9P1, PSG8, KRT7, TSC22D3, CENPV, YIPF2, MTSS1, GRHL1, ESCO1, RAB3IL1, DTWD1, FRY, RILP, KIF6, AADAT, FCHO1, PCDH10, HNMT, EFR3A, TMED3, YPEL5, HBP1, DRAM1, NEK8,
ZBTB37, MVP, SAMD9, FKBP7, VWCE, LAMB2, TMOD2, COQ8A, YOD1, ETNK2, SPARC, CARD6, PPP1R26-AS1, SELENBP1, COXFA4L2, PSD4, PAIP2B, FAM53B, TGFB3, SV2A, CFAP263, PLAAT4, SEZ6L2, FAM227A, ALDOC,
SLC2A6, LMTK3, MEG3, SLC25A30, MTARC2, HLA-F-AS1, PRDX5, BDKRB1, LURAP1L, SUSD5, VSIG10L, SEL1L3, SNRK, NCOA7, MINDY3, CYP27A1, TMEM140, HEXD, COL9A2, DENND6B, LRRC3, RDH5, LINC02762, MFSD11, KRT81,
ZFYVE1, CD163L1, FCGRT, RNU6-1171P, SPAG1, CTSB, ARSA, PCYOX1, TMEM161A, IFI44L, LPCAT1, SRC, JDP2, TCP11L2, NEURL1, NT5DC1, GAPLINC, C1QTNF1, TSPAN15, IL17D, NDNF, AMFR, LOC375196, TEDC2-AS1, UBE2L6,
RADX, RALA, ITGA10, TMEM97, NUDT7, C11orf52, LINC01619, IFITM10, KRTCAP2, PPM1H, STON1-GTF2A1L, IFI44, CCDC188, WDR81, CDA, CD276, ATG2B, LINC02615, ALDH2, SPINT2, NSMF, CLN3, SUGCT, LOC105374836, ACVRL1,
MADD, PLA2R1, KIAA1549, DHCR24, SLC46A1, PLEK2, SLC22A17, TMEM59, OPLAH, RNF135, BTG1, SAMD11, RASEF, ANKRD53, GALNT12, RAPGEFL1, TGFB2, SLC2A11, DUBR, TECPR1, SLC34A3, SLC9A5, DLK2, FAM162A, COSMOC,
NOXA1, CD68, ISCU, CA13, PALM3, RPL13AP20, FXYD1, HYKK, CRACR2A, TMEM128, ZNF213, TMEM176A, SLC29A4, ST6GAL1, PCYOX1L, LINC00862, HS1BP3, CYGB, ATP5MGL, LRP8-DT, ITM2C, LZTFL1, ATG13, ZNF860, FMOD,
SMIM10L2B, ADAMTS5, ZNF181, KCNJ2, GGT5, GNG12-AS1, FAM107A, FAM8A1, TKFC, VIPAS39, ARVCF, TNFRSF21, UBE2F-SCLY, CSRNP3, MAST4, MINDY2-DT, EFHD1, PTPRN2, SLC66A1LP, TMEM205, CD55, FAM220A, ZNF18, PLA2G4A, TSPO,
CRY2, FBLN2, RPL23AP79, ATXN3, RAB40B, ETV7, ZNF214, ITGA3, ACKR4, ID4, INPP5K, GID4, HOXA11-AS, RELL1, UBXN6, ARHGEF5, HOMEZ, EML2, SENP8, SYNM, CTTNBP2, IL15RA, HHIPL1, RPL23AP49, CTBS,
FZD5, MORN3, ADGRE5, ZNF774, PLXNB2, ANKRD13B, PARD6B, DAPK2, ASAH2B, SLC66A3, DDIT3, LINC01270, DHRS7B, LINC01732, CTSA, MASP1, LINC00896, GRSF1, EPHB3, BEX1, CD36, WWC2-AS2, FSTL3, C17orf114, WNT11,
PTGER4, RIDA, POLM, MELTF-AS1, ZNF546, GADD45A, IFT20, RAD51-AS1, CBX7, GPR37, C20orf96, ZNF497, KIF26B, TNFSF12-TNFSF13, BAMBI, C1orf54, METTL25B, PCDH18, GRAMD1B, YIPF3, HSPA4L, FAM131C, PNRC1, LACC1, RARRES2,
DPT, PLCL2, SLC6A17, LRRC27, TMEM119, FUCA1, TMEM144, LOC105369147, FAP, TYMP, TAFA3, RIPOR3, GDPD5, HAGH, AMIGO1, PRXL2A, MT1L, OSBPL7, MANBA, ITGA1, RNASE4, SAMD5, OLFML3, MEDAG, TFPI2,
RBM43, BMP1, RAB30, HAGLR, NSMCE3, ACSS1, IL12A, TSPAN6, PCLO, MOV10L1, SLC24A1, CATSPERG, SAP30L-AS1, MBL1P, JUP, PGBD2, LRRC61, WNT9A, CPAMD8, EPS8L2, PBX1, ANO8, DTX4, ANO7, ISL2,
LAPTM5, TMEM170B, PINK1, CNNM4, PHLDB3, MIF4GD, VSTM4, GXYLT2, TMEM72-AS1, COL1A2, CYS1, TMEM9B, MIR3936HG, UNC93B1, EMX2OS, ST6GALNAC2, TRIM8, FRZB, PPP1R3G, GNG2, ZNF804A, MAN2B2, TXNRD3, IRF9, RPL12P12,
ALG3, SCN1B, VSTM5, ARTN, DEAF1, TPK1, PTGES3L-AARSD1, TNFAIP3, BMF, DKK1, HAGHL, FIBCD1, CDKN2B, SLC27A1, MFGE8, UNC5B-AS1, PPIC, SHFL, GGT7, ERG28, ASAH1, TGM2, INSYN1, ENC1, HACD4,
GSN, ZNF571, GAL3ST4, ZNF391, TMEM198B, RPL9P7, LINC00840, MACO1, SYDE2, TMEM14C, PRKCZ, FRAT2, FRAT1, PAPPA, STX11, CRIP2, FADS3, GDPD1, MANSC1, IL21R, DEF6, MOCOS, GSTA4, WEE2-AS1, ZNF319,
CLDN4, CAPN12, SLC31A2, PIGQ, MIR1915, SFMBT2, COMT, NPTXR, SAMTOR, CEBPD, DNAJC1, GINM1, ARHGEF25, TTC17, PCED1B, CLBA1, SNX33, FZD8, BPHL, GDNF, MPP2, HRCT1, SREBF2, INHBA, RHOJ,
KLF7, KLHL36, HMGN3-AS1, RTN4R, ACOT4, BAIAP2, TBC1D22B, ZSWIM5, DRP2, CSGALNACT2, AGTRAP, MTUS1, SLC7A8, EXD2, SLC6A16, CYP7B1, ZNF25, RETREG1, PRUNE2, RNF187, CTNS, FBXL2, CCDC121, FAIM2, ZBED8,
RET, MICOS10-NBL1, HDHD3, ISYNA1, RTP4, MIEN1, RADIL, TMEM187, ABCA9, RAB9A, S100A4, MICAL1, EPHX4, ARHGEF3, CHRNB1, PSEN2, ELFN2, ICAM1, KDELR1, KCNH1, EPAS1, IGFBP4, HELZ2, MEGF6, IL17B,
C6orf132, MID1IP1, TMT1B, EPHX1, BCAM, GREM1, LYL1, SYNPO, ZNF558, TXNDC15, RTN4RL1, WTIP, SCARF2, ABRAXAS1, NBEAP2, LINC01291, SH2D2A, HARS2, CHST10, SLC26A2, SLC12A9, BAIAP2-DT, TMEM198, SAMD13, SLC9A7P1,
CCDC159, CGRRF1, FZD4-DT, HOXD9, PTGIR, TNFRSF10B, TUBB2B, LRRC17, CYB561A3, TRIM68, LRRK2, PKD1L2, LOC124900469, ZFP1, SLC25A4, DUSP10, PAPLN, NDFIP1, ZNF454, BNIP3, DGKA, SLC39A8, TFEB, IFITM1, THNSL2,
SLC45A4, ZDHHC24, AK1, CCDC71L, LOC105371592, COL8A2, MMP17, SERP2, RAB27B, NR4A2, TINAGL1, TTC19, AKR1C2, CD47, BDNF-AS, RGN, RHBDL2, CEP19, SEMA4F, CRYL1, SLC9B2, TRIM52, CD9, INHA, GARRE1,
ZFP2, CIDEB, FLRT3, RASA4B, ZHX2, KIAA1614, THRA, FOXL2, FAM171A2, LMBR1L, METRN, HAPLN3, C3orf18, C9orf50, PPARGC1A, BSCL2, KCNS1, SCD5, BBS12, APOD, AGAP11, ADAMTS19-AS1, MAP2K6, DORIP1, MAP3K7CL,
METTL23, ERBB2, SLC37A1, FOXD2, RGS2, NOX4, MMP2, SLC12A6, RSRP1, ADGRG1, HARBI1, HLA-L, DMGDH, ITGB5, RILPL2, RGL3, JHY, GIPR, PSTK, ICAM5, RGS14, TLE2, PMP22, OSBPL1A, LMCD1,
ADGRB2, SNORA21, LRRC75B, TMEM50A, ZDHHC12-DT, C21orf91, TP53INP1, RNPEP, SPATA7, ASIC1, NMRK1, HECTD3, PRORSD1P, IFI30, ADCY4, SESN2, GCHFR, FBXO32, TAMALIN, SNTA1, TM9SF2, TRPT1, SLC6A9, STK38, RND3,
C16orf86, VLDLR, ZNF205, EPHX2, ARSK, UPP1, NAGPA, CPD, BORCS6, ACOT1, TMOD1, KCNK1, RGL1, PRKAR2B, CACNA2D4, SLC25A29, ZNF365, WNT2, PDGFD, GAA, ABCA6, LYPLAL1, ULK3, SCN9A, C1S,
CCDC184, PTPRN, DLL3, CLUHP3, PSTPIP2, CLIP3, SLC41A3, PARP9, LNCATV, RHBDD2, FZD4, SLC48A1, DNAJC18, CHST11, TMEM143, RUSC1-AS1, ZBED3, NCOR2, LGALS3, APOC1, PGF, ARMCX1, UBA7, TRAF1, CAPS,
CRYAB, DUSP15, NXPH3, LINC01273, FERMT3, ECE2, MT1X, ZFP3, SLC4A11, PHYHD1, ATP8A1, CLMB, FMO4, RWDD2A, HMGCS1, SEC16B, MYO15B, TAP1, FAM110B, CNPY2, ARSD, RNF217-AS1, SYCE1L, SPEF2, RIGI,
LY96, PRPF40B, FGF7, ADGRL2, PIGH, ADCY9, LTA4H, RRM2B, FANK1, COL14A1, MT1E, ANKEF1, MPND, POLB, METTL24, GSTM4, PGRMC1, SGSH, IL17RE, RNF208, ADPRM, MMP10, HOXA9, TEX264, BEND7,
CTSK, PIK3CD, ZNF615, NOG, GPR157, CLDN7, CLIP2, FRAS1, LINC01588, ARHGEF6, ITGB8, ZC2HC1C, HOTAIR, NOL3, SRGN, RAB3D, FAM20A, PLK3, AGO4, CYB561, CD99, INA, CES4A, CDK5, HYAL3,
ZNF516-AS1, LYN, IL6, PKDCC, PARP3, GRIP2, LINC-PINT, INHBE, GPD1L, FBXO44, KDM7A, NLRX1, GSTM5, PTGS1, AEBP1, LAPTM4B, RSAD1, CORO2A, CHADL, CTSL, GUCY1B1, MAB21L1, PGAP4, GUSBP11, SLC25A23,
FERMT1, SELENOS, ZDBF2, SRPX, RPS3AP26, ACSS3, SERHL2, MAGED4, RSPH9, ALDH1A3, NMNAT2, STX18-AS1, ACSF2, ZCCHC18, ABCA5, SMPDL3A, TULP2, RASL12, NYNRIN, CXCL16, TMEM106B, TMEM268, FNDC1, SYNGR3, PROCR,
ZYG11B, EXPH5, MAP6D1, DGKI, CCDC170, ACAP1, ZNF836, MBNL2, NPL, PLEKHN1, CFB, ATP2A3, VWA1, MTARC1, LINC00937, BLTP3A, SLC10A6, CIMAP1B, HOXA7, PTGER1, SLC45A1, LY6S-AS1, SMO, DHX40, FGD4,
SLC26A6, GOLGA8A, PSG1, SCUBE2, DEPDC7, HDAC5, PLTP, DEPTOR, ZBTB11-AS1, HLA-F, ADAMTS1, SENCR, ALDH1A1, CMKLR2, EMC3, EEIG1, GPR132, PSORS1C1, FAS, TTC12, NR2F1, HVCN1, RUBCNL, HSD17B14, RFNG,
CCPG1, CD151, MSC, CPZ, AMDHD1, BBLN, MCOLN2, PRKAB2, ZNF517, APLP1, FBXL20, GPRC5A, GABBR1, SGPP1, EFNA4, CALHM5, RMND5A, GALK1, SLC46A3, ANKRA2, MIR3189, AVPI1, AMIGO2, OLFML2A, A2M,
JMY, TTC39A, B3GAT3, RALGPS1, ANXA3, COA5, TLE1, MAF, ZP3, NINJ1, BCL2L11, PTPRH, FAM229B, PPP1R3B, MEIS3, RFK, ATP6V1G2-DDX39B, ZNF608, VSIR, REC8, EIF4EBP3, SLC4A3, HSD17B7P2, EYA1, ZNF433,
DOCK6, OLFML1, ULBP3, MTMR9LP, TMEM38A, YPEL2, CFH, CES2, SNED1, RIPK3, DHX58, UBE2F, MAP3K8, SBSN, DBNDD1, IZUMO4, PSG6, PARP16, EDRF1-DT, SLC39A4, IGFBP5, ORAI3, MSX2, IP6K3, SLC25A20,
NIPSNAP3B, ANKRD46, LPAR3, ZFHX2, EVI2A, SEMA3F, SH3TC1, FAM171B, TRAPPC6A, TOP1MT, SNCG, AASDH, ZFHX4, MCAM, ZNF491, NT5E, LBH, LRP3, CORO6, NDRG4, C1QL1, TMEM150C, CALHM6, APOE, CIB2,
AP1G2, DYRK1B, CLEC2B, SPAG4, SYT9-AS1, PTPRS, SPACA9, TRIM22, CCDC28A, B4GAT1, CAPN5, GPRC5C, RAB11FIP1, C1QTNF5, SNHG28, PIK3C2B, MAST3, FAM167B, ACADSB, COQ8B, DPP7, MRPL10, SSBP3, SCNN1D, SECTM1,
NYAP1, LACTB2, CMBL, PPP1R13B, BTBD2, PPFIBP2, PRKCD, ALG12, MYCBPAP, ADAM8, CD72, MX2, KRT80, MATN1-AS1, MOSPD2, P4HTM, STRA6, SAP30-DT, AKAP19, HOXC4, SLC16A4, UCP2, SYT11, ADGRL1, ALG5,
TIMP3, CCDC78, PINK1-AS, DHRS1, NIT2, SLC38A2, PSG5, TIMP1, MIR99AHG, LYSMD1, PKIA, ENPP4, ITPKB, DNASE1L1, EPHB6, TM6SF2, TPD52L1, TESK2, KCNK15, CSDC2, PTH1R, PPP1R3C, GPX1, MID2, CTH,
ID1, RAB26, TMEM217, SLC31A1, ARSL, TOX-DT, SLC2A12, QPCT, MXD4, PLAAT3, CYP2S1, NR4A3, POGLUT1, NOS1AP, RPS6KA2, DOK4, CLEC3B, WFDC1, ULK1, OPRL1, GABRE, SPATA20, LGALS3BP, MGST2, ATP6AP1-DT,
CISH, GPR155, ATG16L2, UNC119, TRAPPC6B, TET3, MVD, DNAJB9, CCL26, RIN2, ZSWIM3, HOOK2, RNF14, EPSTI1, GDF15, MYADM, ACAD11, PTCH2, PLPP6, LRRC56, IFT70A, CITED4, CASP10, TGFBI, KIAA1755,
LYNX1, IL18, RPS4XP16, SIGLEC15, ASCC1, ANXA4, MEF2C, ADA2, IRX1, SLC22A5, ABTB1, TNFSF9, REEP5, BMP2, SRPK3, SHC4, ECH1, SCAMP1-AS1, LDLRAP1, SGK1, CNNM3, CUL7, CDKN1A, CNBD2, STIM1,
USP18, MRNIP-DT, KLC4, NFKBIA, RAMP1, LINC03014, THBD, CYSTM1, CKB, DIPK2A, PAQR8, GALC, UBXN2B, TPGS1, RPL23AP65, NKX3-1, NOX5, ZNF709, ATOH8, MATN3, ST8SIA4, ABHD8, CXCL3, NR4A1, ACOX2,
MESP2, ATP6V0B, SHC2, ID2, FBXO41, STK38L, HOXA3, LINC02210, TSPAN10, SMPD1, ALDH3B1, HINT3, CBLN3, DEPP1, ZNF19, SMPD2, ENO2, CLSTN3, TNS2, TMEM191A, KIF5A, DAB2IP, GPRC5B, TATDN3, EFNA3,
DUSP23, LRRC37A3, ABAT, LOC100130370, GPR137B, WIPI2, SYPL1, SAMD14, STAP2, FAM3A, LRP11, ADAMTS10, CYP2R1, NUAK1, VASH1, CELSR2, MPZ, RNASET2, POMT1, PDZD7, SMOX, STC1, ATF7IP2, SSC5D, BCL2L1,
MIR4492, PSAP, FZD3, DOCK9, ULBP2, DHRS3, MEGF8, PRSS3, RHOD, SPATA18, C14orf132, FAM234B, PLEKHF2, FAHD2B, RASL11A, LIPG, SLC35F5, PDXP-DT, PODXL2, TPRA1, TMEM147, MIAT, NINJ2, ADA, MAP1LC3A,
CTSD, SLC35F2, MROH6, ZSCAN18, LY75-CD302, NLRP1, SLC49A3, STAT6, PTK2B, TSKU, HSD17B7, PCBD1, RPN1, PARP12, UBLCP1, REEP6, BFSP1, TGFBR3L, SLC18B1, CASP4, LINC02984, PLEKHA5, XKR8, TSPAN12, PPIL6,
MGARP, NAA80, RDH14, PELATON, SLC43A2, MAN2B1, NFKB2, CTSH, MELTF, PRSS35, CH25H, ARHGEF17-AS1, CCN5, RPL21P53, CREB3L4, RINL, SLC16A5, GRINA, MAOA, TWF2, RAPGEF3, MTCO1P40, EDIL3, SELENON, PPP1R26,
PIP4K2C, LTBP3, PTCHD4, PLCD4, ZNF30, HMGCR, ABCC6P1, TEP1, TMEM127, NFE2L1, SLC49A4, LRP10, KY, GBGT1, ADAMTS9-AS2, PTGES, ART5, SPR, CIMAP3, TNFAIP2, SMAD9, STOM, LMF1, SHISAL1, DTWD2,
NME3, RNF215, FBXL15, FADS2, ISL1, TLR4, RSAD2, TMEM63B, ABCD4, NAAA, DNAH7, SDAD1P1, DSP, LINC02361, RPS6KA1, RASA4, TENT5A, NAALADL1, TBX6, FMO5, RDH10, PLK2, FBXO27, ABTB2, RN7SKP11,
ISG15, LCA5, PLA2G4C, IGSF8, PLPP2, ACTR3C, KCTD14, RNF112, SLC14A1, GBP2, TCIM, CCDC125, LINC01615, CHCHD10, S100A2, RSPH3, PLCD3, ATP1A3, C1R, KIFC2, IFIT1, FOXO4, PCSK9, PRAF2, TMT1A,
STAT2, NKAPL, NUPR1, MESP1, CATSPER1, PRSS23, EPDR1, KHK, AQP3, PDGFA-DT, EDNRB, NR1H3, MAP6, TCEA3, ZNF385A, LINC01503, ADIRF, SSTR1, FLYWCH1, KCND1, CDIPTOSP, KLF8, IFIT2, KRT15, SNAI1,
BTN3A2, P2RY1, FHDC1, ADAMTSL5, KLHDC9, LAMA5, FAM50B, AKR7A2, PXYLP1, FZD10-AS1, TM4SF1, CD46, GALNT5, NPAS1, COPZ2, PTGDS, XPC, MIR574, MIR3193, LRRC43, RPS6KL1, CABLES1, STT3A-AS1, WDR91, HCG25,
DMKN, ROGDI, TPPP3, OAT, PPP3CA-DT, KRT19, BHLHE40, FANCF, MALAT1, DYNC2LI1, NUDT4, ABCA1, CAMK1G, ADCK2, GSTO2, KCNQ1OT1, RAB12, TP53TG1, JAK3, PDE3B, ABHD15, IL1RN, SLC47A1, CASTOR1, SMIM43,
NFE2L3, CTF1, PIERCE2, TUBE1, ABHD14A-ACY1, S100A3, EFNB3, LAYN, RPL8P5, FAM117B, KLHL35, GIPC3, PARD6G, GPNMB, GDPGP1, TMEM176B, SESN1, RAB3A, ANKRD29, RHOF, CYP2U1, MATCAP2, CCDC157, FASN, SIDT2,
LYRM9, TRPV2, UBXN1, LAMC2, SLC7A7, PNPO, B4GALNT4, SLC29A3, EGR2, RGS9, ABCB4, GACAT2, CDC42EP5, METTL27, SMIM1, MMP11, ASPHD2, FOXO1, LPIN3, LTBR, VWA5A, COLEC10, ABCA3, INPP5J, ENGASE,
OSBPL9, CYP1B1, ACE, FAM81A, BIN1, SLC16A14, YIF1A, ACP6, CARD16, MLKL, TMEM42, HDAC11, LGMN, FNDC4, PIP5KL1, IGFBP3, ZNF862, MMP15, POPDC1, IFNGR1, GSTM1, NUDT16-DT, FAAH, BCAS4, LRRC1,
SKI, GHDC, GK, FBXO33, FGF11, SLC35C1, DSTN, FBXL22, MTA1-DT, THEMIS2, BEST1, SERPINB7, NCR3LG1, ARMC7, SLC12A4, PTCH1, L3MBTL3, RTN2, KIAA1671, MKNK2, PTPRB, RPL6P27, MMP14, DDIT4, KIF17,
PIK3CD-AS2, ADAMTS9, SMIM14, RNF207, ACBD4, TRIM55, TCF21, KIF26A, KIF13B, ASPN, APOBEC3G, CDKL2, ATF4, CPE, NAMPT, PLEKHF1, ATP1B3, MIA3, LDB1, RFTN2, ARAP1, JUNB, SHC3, TRMT9B, KDELR3,
TNFSF13, LIF, RHOB, TMEM17, CIRSR, CEND1, NEIL1, RBKS, RHOBTB1, TMEM238, LY6G5C, GGT1, MAP1A, GOLGA8B, CRIP1, IRF2BPL, TGFB1, RNF139, GPR162, TARBP1, LINC01089, TMEM102, DACT1, LINC00662, SNORD32A,
ADM2, IFI27, TBC1D19, ADAMTS13, MAP4K3-DT, PHF11, SLC17A5, RABGGTA, TMEM121, S100A13, TSSK3, ARL6, SCARB1, NPDC1, AP1S3, CABCOCO1, IFI35, SMIM30, FN1, CLDN1, ITPK1, PRCD, TMEM35A, ZNF425, IFI27L1,
CERS1, TP53INP2, RENBP, POLG2, RTL5, PSAT1, ABCA2, HAAO, GJA1, IGFBP7, EPB41, ACP2, N4BP2L1, RN7SL688P, SYNGR2, KIF23-AS1, CA5B, MAFB, PLAT, C1orf115, SQLE, PEX11G, CAMLG, MICA, CCDC68,
MCOLN3, LPAR6, MARCHF8, MCC, ANGPTL2, MSMO1, AZIN2, SLC25A45, GNG8, PERP, CA12, SLC1A4, ALDH5A1, CROT, SEMA4G, ARL9, PPM1J, PLPPR3, GSTK1, ZNF74, THAP8, PTP4A3, SERPINF1, MIR4653, TTC34,
MMP19, LAMB1, BCL3, FBLN1, PYCARD, SLC7A5, ABCG1, ERO1B, TRIM29, TMC7, TCN2, ACP5, RALGDS, YPEL3, LINC00106, PGAP2, PCMTD2, WFDC21P, ABCG2, ECSCR, CPA4, NADK2, TRADD, PARP10, OCIAD2,
SNN, HMGCL, ZFHX3, RIC1, MEX3B, SH3BP5, SERPINE2, FLVCR2, ODAD4, LINC00968, SPMIP4, TMBIM1, CDK2AP1, SULF2, GFPT2, TMEM120A, CXCL14, HOXB13, STEAP1, ULK2, ZNF32, DNAAF19, AHNAK2, PRR5-ARHGAP8, GMPR,
ITGA11, PTGES3L, UBE2J1, MFSD12, MORC4, LOC101928198, FN3K, SELENOP, ZDHHC2, UBE2D1, ADGRA2, SRP14-DT, FURIN, GLDN, FKBP1B, NRG1, KNDC1, SELENOM, SLC12A2, WDR31, FIBIN, TMEM154, DOK6, ARHGAP8, SNORD83A,
RHBDF2, ELOVL4, EEF1A2, H6PD, RNF170, P2RX7, AQP11, CCNG1, B3GALT5, CTSS, LOC124904535, NMB, CETN2, IDI1, FKBP10, EIF4E3, NPW, TMEM68, SPESP1, JAG1, PSEN1, IRF2BP2, SCD, TPP1, NUDT14,
ATP13A2, FAM227B, CAVIN2, CLCN4, GLMP, SAT2, LRP1, SMAD6, ZFP90, ZNF821, KBTBD3, IGFBP6, SLC3A2, IDH1, B3GALT4, MYLIP, TCAIM, HCN3, MAN2A2, HLA-C, CEBPA, DYNLT3, LINC02381, SEMA6C, PRMT2IP,
CDH24, BBOF1, TMEM255B, PIK3IP1, ZNF596, CCR10, LRRC75A, SPTBN4, HTRA1, LINC01391, GJD3, VAT1, DLG2, OAS1, RECQL5, GJA3, SH3YL1, HES6, IL17RC, ATP6V0A1, ANKRD35, AGT, ZNF397, TDRKH, STEAP3,
TOR2A, RND2, PDPN, TSNARE1, ASNS, TRIM47, SLC25A15, SIRT4, POMGNT2, PGGHG, TRIB1, FZD1, VPS37D, PPP1R13L, CD248, INSIG1, GCLC, PFKFB2, EIF4A2, KCNJ15, LOC105376805, CD82, PBXIP1, ALS2CL, XAF1,
AGRN, GPR137, LRRC2, MAPRE3, EVI2B, BCL11A, NEURL2, AIFM3, IRAG1, FYCO1, DMD, PRR5, CDKN1C, HSD3B7, TIMP4, SIAE, ATG2A, CDNF, PPP1R14A, TM7SF2, IL18R1, CNFN, CYFIP2, TLCD2, RN7SL521P,
TUBG2, RNU6-450P, TMEM8B, ENDOG, BATF2, ADGRE2, PCSK4, HCLS1, KIF27, SLC67A1, MANCR, GSTM2, FLT3LG, SEMA3D, ZDHHC1, GASK1B-AS1, PHYH, LAMB3, LINC01637, IRF7, KLHDC8B, CYP51A1, SP1, ZFP92, ZNF641,
IL27RA, SACK1H, CRLF1, KIAA2012-AS1, PTGR2, PCK2, CALCOCO1, SRD5A3, EPB41L5, EGFL7, RNF130, TNFRSF10C, LRP12, EFNB1, NKAPP1, SPIRE2, LRP5, CMTM4, GABARAPL1, SLC26A10P, EPHA4, PRICKLE1, GPR85, SCUBE3, GPR68,
TTLL1, LOC101930071, LIN7A, RNF122, MMAB, HMOX1, GPR108, SH3BGRL2, LOC124901151, MRC2, CACTIN-AS1, RNF103, CYP2J2, CCDC127, ECM2, RETSAT, DECR1, KLHL12, ALDH1L2, LOC118142757, TP53I3, ZKSCAN1, POU6F1, FALEC, VMAC,
TJAP1, OSR2, INKA2, PTDSS2, EMILIN1, IFT27, ZFP14, KLHL24, PRKAG1, MYORG, CDKL5, ACSS2, PLXNB3, KAZALD1, FBXO2, KRT10-AS1, DGCR6, ACY1, SMAD7, PMEPA1, CLDN23, HSPG2, UCN, TMIGD3, ATP11A,
RELL2, RPL17P7, SLC67A2, DDR1, SLC30A1, KCNJ8, DAAM2, KCNMB4, RHBDL1, PPM1N, LOC100506403, C17orf58, KDSR, CALCRL, CHKB, TMEM204, TMEM179B, PICK1, SLC25A35, RRAD, CHPF, HSD11B1L, LINC02593, HLA-DMA, CORIN,
PICART1, BTN3A3, ARRDC2, NEFM, SLC29A2, PRELP, B3GALNT1, PROS1, SLC25A1, PIK3IP1-DT, TMEM219, BGN, EML2-AS1, GPCPD1, SERINC3, LGALS9, IL13RA2, SECISBP2L, MARCHF2, SLC1A1, OSBP, GMFG, SUSD6, KLHDC2, FSD1,
C17orf107, TRIDDENT, LDAF1, RASL11B, ZNF560, GDF1, PIGP, ADAP1, ABHD14B, HOXA6, PEX11A, C1RL, TSSK6, TLE6, SOX4, ADAMTSL4, MDP1, HERC6, OTUD1, LAMC3, GBA1, OXSM, INPP4B, CYP27C1, NALCN,
PLCXD2, HSPB7, B3GNT8, ACCS, TACSTD2, WBP2, NHERF1, PDLIM2, ADAMTS7, CDO1, CAMTA2, SPAAR, HOXD10, SHISA4, BBS2, PDE5A, SSR4P1, CRELD1, PGAP3, LRATD1, LRRC15, TNFSF12, ECHDC2, PORCN, F8,
SLC38A9, TSPAN31, NSUN7, SAT1, TRIB3, REEP2, SLC15A3, PIDD1, BTG2, NRIP3, CPM, PCMTD1, HSD17B11, P2RY2, SORT1, ANKRD65, TSPOAP1, TOMM20, CPLANE2, PKP3, SDSL, TRPV4, TMEM91, EMX2, CREG1,
HECA, PLP2, CD58, HEY1, PSG9, B3GNT2, FKBP1C, MYD88, PIGZ, GTF2B, ARSG, ROBO4, CCDC126, AK7, RNU6-925P, S100A6, ZNF773, BACC1, IFIT3, TTC21A, PARP6, NUDT17, GLCCI1, LYPD6B, TBC1D8-AS1,
ABCA7, APOL1, ARL8A, SIGIRR, INKA2-AS1, TNFRSF14, LMOD1, LYPD1, AKR1C3, TNIP1, FNBP1L, BDH2, SSH3, ZNF114, MCOLN1, HSF4, WASH2P, LINC03011, SP110, KTN1-AS1, CHST7, HTR2B, CLCN3, SEMA3B, CREBL2,
PRKCQ-AS1, CDC42EP2, ASAP3, ZNF423, CCDC74B, NABP1, DDX59, ATP6V1G2, SLC40A1, NUDT10, TMTC4, KCNK6, KLF2, GNG11, PDE7B, NEO1, RCOR2, RIBC1, DNAJC25, MYRF, LSS, LINC01679, MXI1, TMEM150A, ERICH5,
SLC12A8, ABHD6, LTBP2, LIMS2, PDIA3, VIT, SLC12A7, PGPEP1, FAM180A, PAK3, CCNG2, DPYSL2, LGALSL, SLC38A7, SLC27A4, SEMA4B, NPY, CFD, YIPF1, PYGB, LY75, CHAC1, KANSL1-AS1, CREBRF, STING1,
CLCN2, ESRRG, CPOX, HADHB, JCHAIN, FBXO6, FDXR, KLF4, NRP2, HERC5, TRPS1, MINDY1, LOC344967, SEPTIN4, RASD2, LRATD2, CCDC88B, SNCA, CLCN7, LUM, RAET1G, GPR173, FOXL2NB, KLHL5, DHRS7,
PNMA8B, EDN1, PCAT6, BTBD8, KIAA0040, SLC35A1, TBXA2R, TBKBP1, CASP1, THSD1, ADGRD1, VLDLR-AS1, CHPT1, DHRS4, IL32, MORN4, FDFT1, CPEB2-DT, BBC3, P4HA2, FAM221A, RGS11, IGFBP2, TNFAIP1, SOBP,
WDR48, TEF, SAMHD1, SSPN, DNASE2, YDJC, LTK, ZMAT3, PPM1M, UBE2Q2P1, TRPM4, ZNF428, EBP, TLR3, RAB33A, CCDC122, A4GALT, ETV2, SPON2, AFAP1L2, SLC26A11, SERINC1, RCBTB1, FMNL1, LINC01629,
NKAP, GMDS-DT, CAPN10, PRCP, FAXDC2, KCNJ2-AS1, LOC105378305, TRANK1, PDGFA, HEBP2, BCL6, SARDH, HLA-E, CCDC24, AHNAK, MILIP, PRKX, CFAP300, FAM187A, ZNF563, MIA2, DCN, RNF144B, TNFRSF10A, LCA5L

Down-regulated or lower (2788):
CDC6, SMARCAL1, SERTAD2, H2AC11, PRPF4, PRDM5, WDR5, SETD2, DYRK1A, ARHGEF9, SIVA1, NCAPD2, SFMBT1, H1-3, KLF16, ZBED4, CDC23, CACNA1A, TRIM59, DENND5A, GNAS-AS1, ECT2, DNAAF10, SLC44A1, USP12,
RBM10, CNST, CENPF, COBLL1, NVL, CDC20, WDR3, KPNA3, DEPDC1, ISCA2, STMP1, EIF4G1, GMPS, XPNPEP3, VPS13B, NQO1, USP5, PCDHGC3, HP1BP3, MTRR, TBC1D2B, NRDC, UBE2K, CCDC91, RAB8A,
CENPH, ATR, GNPNAT1, REXO5, FAM168A, SPIN4, STAM2, THAP12, NCOR1, FAM86HP, ITPR2, KNL1, PSPC1, ACTR8, PNRC2, ADAMTS3, SLC2A4RG, ILRUN, PRKG1, CREB1, DSCC1, EZH2, WDR44, KCNQ3, SNX5,
EXOSC10, TMEM245, TMEM39B, ATP2C1, MAPK1, TMEM203, PDLIM5, ATP13A3, POLR1C, GTF2A1, NAV3, SUGP2, EME1, TEX2, BUB1B, PRR14L, APEX2, ARL15, PPP4R3A, SMARCA2, PLPP4, PKP4, USP48, CTNNA1, H2BC5
